LJP009 HEPG2 24H-KIN001-055-3.33
Homo sapiens, Enrichr library LINCS L1000 Chem Pert

Set type: genes differentially expressed after treatment with a drug or compound
Resource: https://clue.io/

Up-regulated or higher (31):
TEX10 PDE4B CA12 CARMIL1 TNFAIP6 MOXD1 LPL RELB UCHL1 BCL3 UGDH NTS BCL2 DNAJC12 TSKU SRC SORBS3 FOLR1 GCLM ICAM2 PTPRZ1 AKR1C1 TSC22D1 PTP4A3 EML3
PIR ALDH3A1 NAMPT ME1 TCIM PLCB1

Down-regulated or lower (51):
- ACTG2 (actin gamma 2, smooth muscle)
- ADIRF (adipogenesis regulatory factor)
- AMIGO2 (adhesion molecule with Ig like domain 2)
- BLNK (B cell linker)
- C7 (complement C7)
- CCNA1 (cyclin A1)
- CD200 (CD200 molecule)
- CD24 (CD24 molecule)
- CDC42EP3 (CDC42 effector protein 3)
- CDH1 (cadherin 1)
- CFD (complement factor D)
- COL1A2 (collagen type I alpha 2 chain)
- CORO1A (coronin 1A)
- CPE (carboxypeptidase E)
- CRYBG1 (crystallin beta-gamma domain containing 1)
- CXCL12 (C-X-C motif chemokine ligand 12)
- DACT1 (dishevelled binding antagonist of beta catenin 1)
- DHRS2 (dehydrogenase/reductase 2)
- DKK3 (dickkopf Wnt signaling pathway inhibitor 3)
- DSG2 (desmoglein 2)
- ECM1 (extracellular matrix protein 1)
- FHL1 (four and a half LIM domains 1)
- HES1 (hes family bHLH transcription factor 1)
- HTRA1 (HtrA serine peptidase 1)
- IFITM3 (interferon induced transmembrane protein 3)
- IGF1 (insulin like growth factor 1)
- IGFBP5 (insulin like growth factor binding protein 5)
- IGFBP7 (insulin like growth factor binding protein 7)
- IL1R1 (interleukin 1 receptor type 1)
- KRT18 (keratin 18)
- MAL (mal, T cell differentiation protein (MAL blood group))
- MYH11 (myosin heavy chain 11)
- NT5E (5'-nucleotidase ecto)
- P3H2 (prolyl 3-hydroxylase 2)
- PDGFD (platelet derived growth factor D)
- PEG3 (paternally expressed 3)
- PKP2 (plakophilin 2)
- PLS3 (plastin 3)
- PLXNB2 (plexin B2)
- PPP1R3C (protein phosphatase 1 regulatory subunit 3C)
- PSCA (prostate stem cell antigen)
- PXDN (peroxidasin)
- RAP1GAP2 (RAP1 GTPase activating protein 2)
- RCBTB2 (RCC1 and BTB domain containing protein 2)
- SCGB1D2 (secretoglobin family 1D member 2)
- SCGB2A1 (secretoglobin family 2A member 1)
- SEMA6A (semaphorin 6A)
- SERPINE1 (serpin family E member 1)
- STS (steroid sulfatase)
- TAGLN (transgelin)
- WASHC5 (WASH complex subunit 5)
